Organism: Homo sapiens
Source: Enrichr library LINCS L1000 Chem Pert
Set type: genes differentially expressed after treatment with a drug or compound
Resource: https://clue.io/

Up-regulated or higher (68):
- AAK1 (AP2 associated kinase 1)
- AFF1 (ALF transcription elongation factor 1)
- ALOX5AP (arachidonate 5-lipoxygenase activating protein)
- ANKRA2 (ankyrin repeat family A member 2)
- APOBEC3A (apolipoprotein B mRNA editing enzyme catalytic subunit 3A)
- APOE (apolipoprotein E)
- ARHGAP25 (Rho GTPase activating protein 25)
- ARHGAP33 (Rho GTPase activating protein 33)
- ARL4A (ARF like GTPase 4A)
- ATP2B1 (ATPase plasma membrane Ca2+ transporting 1)
- ATP6V0E1 (ATPase H+ transporting V0 subunit e1)
- ATXN7L1 (ataxin 7 like 1)
- BCL6 (BCL6 transcription repressor)
- BIN3 (bridging integrator 3)
- BTBD7 (BTB domain containing 7)
- CAPG (capping actin protein, gelsolin like)
- CCDC30 (coiled-coil domain containing 30)
- CCHCR1 (coiled-coil alpha-helical rod protein 1)
- CCL17 (C-C motif chemokine ligand 17)
- CD24 (CD24 molecule)
- CD53 (CD53 molecule)
- CES2 (carboxylesterase 2)
- CLEC7A (C-type lectin domain containing 7A)
- CMAS (cytidine monophosphate N-acetylneuraminic acid synthetase)
- DDB2 (damage specific DNA binding protein 2)
- DNMT1 (DNA methyltransferase 1)
- DNTTIP2 (deoxynucleotidyltransferase terminal interacting protein 2)
- EEF1D (eukaryotic translation elongation factor 1 delta)
- EIF5A (eukaryotic translation initiation factor 5A)
- ELAVL2 (ELAV like RNA binding protein 2)
- ENC1 (ectodermal-neural cortex 1)
- ENDOU (endonuclease, poly(U) specific)
- ERBB3 (erb-b2 receptor tyrosine kinase 3)
- FBXL6 (F-box and leucine rich repeat protein 6)
- GAR1 (GAR1 ribonucleoprotein)
- GNL3L (G protein nucleolar 3 like)
- GYS1 (glycogen synthase 1)
- HAB1
- HADHA (hydroxyacyl-CoA dehydrogenase trifunctional multienzyme complex subunit alpha)
- HBB (hemoglobin subunit beta)
- HLF (HLF transcription factor, PAR bZIP family member)
- HLTF (helicase like transcription factor)
- IDUA (alpha-L-iduronidase)
- IGFBP1 (insulin like growth factor binding protein 1)
- ITM2B (integral membrane protein 2B)
- KDM4C (lysine demethylase 4C)
- KIF18B (kinesin family member 18B)
- KRT4 (keratin 4)
- LAMB4 (laminin subunit beta 4)
- MAPRE3 (microtubule associated protein RP/EB family member 3)
- MAU2 (MAU2 sister chromatid cohesion factor)
- NR1H2 (nuclear receptor subfamily 1 group H member 2)
- NXT1 (nuclear transport factor 2 like export factor 1)
- OPRM1 (opioid receptor mu 1)
- PLSCR1 (phospholipid scramblase 1)
- PTMA (prothymosin alpha)
- RAB11FIP2 (RAB11 family interacting protein 2)
- SOX11 (SRY-box transcription factor 11)
- STX1A (syntaxin 1A)
- STXBP1 (syntaxin binding protein 1)
- TBC1D1 (TBC1 domain family member 1)
- THRA (thyroid hormone receptor alpha)
- TIMM8A (translocase of inner mitochondrial membrane 8A)
- TMT1A (thiol methyltransferase 1A)
- TNK2 (tyrosine kinase non receptor 2)
- WNT7A (Wnt family member 7A)
- WSB2 (WD repeat and SOCS box containing 2)
- ZNF287 (zinc finger protein 287)

Down-regulated or lower (37):
ALDH18A1 ANKRD12 APMAP ARFRP1 ARID4B ATP2B2 CD4 CD81 CDC14B CEP97 CLN3 CMKLR1 COL4A3 CTRB2 ECPAS EIF3M ENPP1 EP300 FPGS FSD1 GJB3 HLA-DRA KAZN KCTD12 KIAA0319L
LDB3 MAP2K2 MEIS3P1 MOCS2 MTMR7 NBR1 NCR3 NRIP3 SPAG1 TMEM109 TMEM230 TSPAN3

Gene list: CPC014 A375 6H-BRD-K05977823-10.0
